4-Nonylphenol-200 mg/kg in Corn Oil-Rat-Kidney-5d
Rattus norvegicus, Enrichr library DrugMatrix

Set type: genes differentially expressed in rat or human cells and tissues after a compound
Resource: https://ntp.niehs.nih.gov/drugmatrix/

Up-regulated or higher (291):
Atp6ap2, Mccc1, Ybx3, Snrnp27, Ibsp, Gpx2, Tspan12, Cggbp1, Snn, Ak3, Eef2, Slc25a25, Pdlim4, Klhl8, Psme2, Dlat, Snx5, Rpl6, Gstt3, Slc38a2, Irf2bpl, Cela1, Plekhb2, G6pc1, Dnaja2,
Tcp1, Cpd, Plpp3, Anapc5, Spp1, Ldhal1, Atp5mc1, Nit2, Mrpl11, LOC302085, Gng13, Arl2bp, Cyb5b, Znrf1, Sod2, Pnrc1, Gpm6a, Epcam, Sypl1, Kank1, Zfp36l1, Micos10, Mrfap1, Gclm, Shb,
Copb1, Rps20, Slc7a12, Fam91a1, Tsen34, RGD1561181, Clns1a, Rtl8a, Espn, Egf, Myh9, Psmd6, Nit1, Bcas2, Rpl10, Npc2, Ankrd13c, Tmbim6, Akr1c14, Gamt, Stt3b, Gdi2, Map4k3, Fam120a, Kiaa1191,
Ppp2ca, Lamp1, Ptcd3, Mrps35, S100a4, Cxxc5, Plau, F3, Sert1, Hspa5, Hnrnpk, Gpx3, Xpo7, Junb, Atp5pb, Fhl1, Pklr, Atp6v1a, Btg2, Atp6v1f, Agtrap, Rb1, Cdr2, Gstm1, Gsta3, Acat1,
Pdpk1, Cyb5a, Akr7a3, Fos, Atp5f1a, Iah1, Glb1, Pex5, Hspe1, Vdr, Fbp1, Fzd5, Arf5, Cops9, Nek9, Zdhhc20, Cdo1, Nfe2l2, Hmga2, Cdc50a, Arf4, Ube2b, Rack1, Bckdhb, Slc37a4,
Smad5, Tsc22d1, Gatm, Dohh, Calm3, Esd, Atp2b1, Acta2, Hspbap1, Slc31a2, Washc3, Sephs1, Ninj1, Pgcka1, Bsg, Slc17a5, Amacr, Vmp1, Gadd45a, Hacl1, Dnpep, Ptger3, Echs1, Arl6, Sub1,
Cib1, Trappc13, Ncbp1, G0s2, Cd63, Psph, Fth1, Ephx1, Acy1, Hmgn3, Retsat, Acaa2, Ephx2, Ing4, RGD1564906, Atp6v1h, Sc5d, Ndufa5, Slc22a1, Gem, Hnmt, Mpc1, Akr1b1, Tspan8, Ugp2,
Entpd4, Lamp2, Mdh2, Cdc42, Igfbp5, Purb, Nme2, Psma4, Akt1, Ier2, Mfn2, Dstn, Canx, Osgin1, Dusp5, Gstp1, Rpsa, Pdia3, Prlr, Immt, Ranbp1, Galnt11, Aqp4, Zfyve21, Rfwd3,
Ldhd, Ca2, Inpp5f, Hsbp1, Thap12, Arl8b, Mal2, Dhtkd1, Zfp36, Atf3, Cldn3, Gja1, Tpm4, Dusp3, Rab3ip, Atp5f1c, Mpst, Lgals3bp, Rps19, Ezr, Rps6, Me1, Fxyd2, Cox7b, Atp5f1d,
Psma5, Nherf1, Lage3, Pttg1ip, Nedd8, Mif, Akr1a1, Sptlc1, Acsl4, Ndrg1, Csrp1, Copb2, Hspa4, Slco1a1, Septin4, Prdx1, Grpel1, RGD1565889, Slc3a1, Sccpdh, Psma1, Cryab, Wsb2, Sec11a, Xylb,
Slc27a2, Bri3, Psma6, Atp5mc3, Gsta2, Ppp2r1b, Pabir1, Ndufs7, Ftcd, Brox, Tardbp, Gfm1, Cotl1, Cbs, Depp1, Raly, Irgm, Acp5, Apcs, Snrpb, Pgk1, Ip6k1, Slc22a12, Kdelr1, Rbis,
Ndufb8, Actr10, Sec22b, Rmi1, Nomo1, Uap1l1, Mbd3, Ethe1, Ermp1, LOC690109, Mrpl28, Txn1, Rab11a, Mrps7, Rfk

Down-regulated or lower (309):
Aadat, Abcb6, Abhd14b, Acadl, Acadm, Acadvl, Acox1, Adh1c, Adhfe1, Adora3, Adprs, Adtrp, Auh, Agxt2, Ahcy, Aifm1, Aldh6a1, Als2cl, Anp32e, Anpep, Anxa1, Anxa5, Apeh, Apoe, Apoo,
Atp1b1, Atp5mf, Atp5po, Atp6v0e2, Baat, Babam2, Bach1, Banf1, Bex3, Bgn, Bkgd, Bloc1s2, Bpnt1, C13h1orf115, C17h6orf62-ps1, Calb1, Calml4, Ccl6, Cd302, Cd53, Ces1c, Cfl1, Cisd1, Cisd3, Clcn1,
Clpx, Cltrn, Cmbl, Coa5, Col4a1, Col4a5, Col6a1, Col6a3, Copa, Cox14, Cpt1a, Cryz, Csde1, Cth, Ctsh, Cubn, Cul3, Cx3cl1, Cxcl12, Cycs, Cyp2e1, Dao, Dapl1, Dcn, Ddc,
Decr1, Defb1, Dhrs1, Dhrs3, Dio1, Dpp4, Dpys, Dsp, Echdc2, Eci3, Eef1b2, Eif3g, Eif5, Emc3, Enpep, Etfb, Fbln5, Fbxw11, Fbxw5, Fcgrt, Fh, Fkbp5, Folr1, Fuom, Furin,
Galm, Gc, Gchfr, Ggh, Ghdc, Gk, Glod5, Gnb1, Gramd1b, Grhpr, Grn, Gss, Haao, Hadh, Hadhb, Hand1, Hao2, HIST1H4B, Hk1, Hmgn1, Hnrnpm, Hpgd, Hpn, Hprt1, Hspa8,
Id2, Igfbp3, Inmt, Isg20l1, Itm2c, Itpa, Jun, Kansl3, Kcna2, Khk, Klf9, Klk1b3, Pnp, Krt7, Lactb2, Ldhb, LOC100125365, LOC103690178, Lrp2, Lrpap1, Ltbp4, Luc7l2, Lypla1, Macrod1, Maf,
Maf1, Mag, Map2k5, Map3k12, Mat2b, Mfn1, Mgat4b, Mgp, Mgst1, Mpp1, Mrpl30, Mrps25, Msl2, Nap1l1, Ndufa3, Ndufaf3, Ndufb10, Ndufb11, Ndufs2, Nedd4, Nfib, Nipsnap1, Nlgn2, Nnt, Nptxr,
Nr1h3, Nudt4, Numb, Oplah, Pacsin2, Pah, Park7, Pbld1, Pcca, Pccb, Pck1, Pdk4, Pecr, Pef1, Pfdn1, Pgap6, Phb2, Pigu, Plrg1, Pnpla2, Popdc2, Ppcs, Ppp1ca, Ppp1cc, Ppp2cb,
Prodh2, Prph, Prr14, Psma2, Psmb3, Psmb4, Psmb7, Psmc5, Psmd11, Psmd4, Psme1, Ptpn11, Pts, Pyroxd2, Rab17, Rarres2, Rbbp7, Rbm8a, Rbpms, Rida, Rin2, Rnf139, Rnf5, Rnls, Rnpep,
Rpl23, Rpl29, Rpl32, Rpl35a, Rpl39, Rps17, Rps3a, Rps5, Rps8, Rraga, Rrp7a, Sar1b, Scamp2, Sdcbp, Sdhb, Sec23b, Selenop, Sephs2, Septin2, Serp1, Serping1, Sesn1, Siral2, Slc19a1, Slc22a18,
Slc22a2, Slc25a3, Slc25a30, Slc25a36, Slc25a4, Slc39a8, Slco1a8, Smagp, Snw1, Snx2, Sparc, Sparcl1, Spp2, Sptbn1, Srsf5, Stmp1, Sult1a1, Sult1c2a, Dst, Sumo3, Tacr1, Tbca, Tbce, Tceal9, Tff3,
Tgm2, Tgoln2, Thnsl2, Tln1, Tmed10, Tmed7, Tmed9, Tmem147, Tmem150a, Tmem205, Tmem252, Tmem256, Tmem39b, Tnfrsf12a, Tns1, Tpm2, Trappc1, Tsen15, Tubb4b, Txnip, Ubl3, Ubqln1, UGT1A6, Umod, Unc45a,
Uqcrc2, Uqcrh, Urm1, Uso1, Vnn1, Vps25, Wbp2, Wdr83os, Ywhag
